# benfotiamine

Organism: Homo sapiens
Source: DSigDB
Evidence: expression signature from Connectivity Map microarrays

Down in HL60 cells (1):
- LINC00273 (long independently transcribed non-coding RNA 273)

Down in PC3 cells (107):
ABI3BP, AGFG1, AMFR, AP3D1, ASAP1-IT1, ATM, ATP6V1G2-DDX39B, ATXN7L3B, BAG5, BLTP2, CASP2, CCDC88A, CDC42BPA, CENPI, CEP290, CFDP1, CHMP1B, CLCN3, DDX17, DDX39B, DHX9, DICER1, DLG1, DSC2, EFNB2,
EHBP1, ELF1, ELOA, ENC1, EPRS1, GATC, GINS4, GNL3L, GOLGA4, GTF2H3, HNRNPUL2, HNRNPUL2-BSCL2, IL6ST, ILF3, KMT2A, LINC00273, LOC101060181, LOC441155, LOC613037, MAP4, MED18, MET, MIS18BP1, MOB1A, MYH10,
MYO10, NFAT5, NPIPB11, NPIPB3, NPIPB4, NPIPB5, PCBP2, PCNX1, PHF3, PKN2, PPFIBP1, PPM1A, PRRG4, RBBP5, RFWD3, RNF125, SCAF11, SEC14L1, SET, SETP4, SF1, SFSWAP, SIKE1, SKIL, SLC25A36,
SLC35A3, SLC35E1, SMAD5, SMARCC1, SMG1, SNORD84, SPAG9, SPEN, SPIN1, SRSF11, SRSF6, STRN3, TBL1X, TMPO, TRA2A, TRIM14, TRIM16, TRMT2B, UBE2W, UBN1, UBXN4, WNK1, XRCC2, ZC3H11A, ZFR,
ZMYM2, ZNF264, ZNF426, ZNF44, ZNF652, ZNF814, ZNF91

Up in PC3 cells (19):
- TFAP2A (transcription factor AP-2 alpha)
- YWHAE (tyrosine 3-monooxygenase/tryptophan 5-monooxygenase activation protein epsilon)
- FKBP1A (FKBP prolyl isomerase 1A)
- TLN1 (talin 1)
- PXN (paxillin)
- CALM1 (calmodulin 1)
- HMGA1 (high mobility group AT-hook 1)
- MYO9B (myosin IXB)
- MID1IP1 (MID1 interacting protein 1)
- ABO (ABO, alpha 1-3-N-acetylgalactosaminyltransferase and alpha 1-3-galactosyltransferase)
- CALR (calreticulin)
- CSTF2T (cleavage stimulation factor subunit 2 tau variant)
- NUCB1 (nucleobindin 1)
- PPDPF (pancreatic progenitor cell differentiation and proliferation factor)
- MAZ (MYC associated zinc finger protein)
- RAB11B (RAB11B, member RAS oncogene family)
- ARHGDIA (Rho GDP dissociation inhibitor alpha)
- ATN1 (atrophin 1)
- PHLDA1 (pleckstrin homology like domain family A member 1)
